Set: LJP005 MDAMB231 3H-radicicol-3.33
Species: Homo sapiens
Database: Enrichr library LINCS L1000 Chem Pert
Set type: genes differentially expressed after treatment with a drug or compound
Resource: https://clue.io/

Up-regulated or higher (29):
- AKR1C1 (aldo-keto reductase family 1 member C1)
- BAG3 (BAG cochaperone 3)
- COLEC12 (collectin subfamily member 12)
- COTL1 (coactosin like F-actin binding protein 1)
- CTSC (cathepsin C)
- CXCL2 (C-X-C motif chemokine ligand 2)
- DHRS2 (dehydrogenase/reductase 2)
- DNAJB1 (DnaJ heat shock protein family (Hsp40) member B1)
- HERPUD1 (homocysteine inducible ER protein with ubiquitin like domain 1)
- HEY1 (hes related family bHLH transcription factor with YRPW motif 1)
- HMOX1 (heme oxygenase 1)
- HSP90AA1 (heat shock protein 90 alpha family class A member 1)
- HSP90AB1 (heat shock protein 90 alpha family class B member 1)
- HSPA1A (heat shock protein family A (Hsp70) member 1A)
- HSPA6 (heat shock protein family A (Hsp70) member 6)
- HSPA8 (heat shock protein family A (Hsp70) member 8)
- HSPB1 (heat shock protein family B (small) member 1)
- HSPH1 (heat shock protein family H (Hsp110) member 1)
- ID1 (inhibitor of DNA binding 1)
- ID3 (inhibitor of DNA binding 3)
- IFI27 (interferon alpha inducible protein 27)
- IGHM (immunoglobulin heavy constant mu)
- JCHAIN (joining chain of multimeric IgA and IgM)
- RGS1 (regulator of G protein signaling 1)
- RPL38 (ribosomal protein L38)
- SEL1L3 (SEL1L family member 3)
- SYNGR2 (synaptogyrin 2)
- TIMP3 (TIMP metallopeptidase inhibitor 3)
- TSKU (tsukushi, small leucine rich proteoglycan)

Down-regulated or lower (24):
MYB, MPO, ZFP36L2, CEACAM8, ID4, CSGALNACT1, ELANE, TNFAIP8, EREG, MAP7, AZGP1, CD24, ADAMTS1, ALDH7A1, DUSP6, LTF, GNA15, IER3, TIPARP, ITGA4, ADRB2, SERINC5, DEPTOR, NPY
